AB-04-NN16_1uM
Homo sapiens, Harmonizome dataset NIBR DRUG-seq U2OS MoA Box Gene Expression Profiles

Dose=1uM, N,N'-(((1,1'-((Butane-1,4-diylbis(azanediyl))bis(carbonyl))bis(piperidine-4,1-diyl))bis(azanediyl))bis(iminomethylene))bis(3,5-diamino-6-chloropyrazine-2-carboxamide), Epithelial Sodium Channels (ENaC) Blockers targeting SCNN1A, SCNN1B, SCNN1D, SCNN1G (Novartis, 59291822)

Link: https://pubchem.ncbi.nlm.nih.gov/compound/59291822
Set type: drug perturbation
Association: gene-drug perturbation associations by differential expression of gene following drug perturbation
Measurement: gene expression by RNA-seq

Decreased expression (2):
- COPS2 (COP9 signalosome subunit 2)
- BORCS7 (BLOC-1 related complex subunit 7)
